# GSK1059615_HepG2/C3A

Organism: Homo sapiens
Source: Harmonizome dataset Tahoe Therapeutics Tahoe 100M Perturbation Atlas
Set type: drug perturbation
Association: gene-drug perturbation associations by differential expression of gene following drug perturbation
Measurement: gene expression by RNA-seq

GSK1059615 perturbation in HepG2/C3A cell line (Tahoe Therapeutics)

Increased expression (100):
- IGF2 (insulin like growth factor 2)
- SCD (stearoyl-CoA desaturase)
- AKAP12 (A-kinase anchoring protein 12)
- HSP90AB1 (heat shock protein 90 alpha family class B member 1)
- GRB10 (growth factor receptor bound protein 10)
- GPC5 (glypican 5)
- GOLGB1 (golgin B1)
- IGFBP1 (insulin like growth factor binding protein 1)
- VCAN (versican)
- MDM2 (MDM2 proto-oncogene)
- MCL1 (MCL1 apoptosis regulator, BCL2 family member)
- SQSTM1 (sequestosome 1)
- GLIS3 (GLIS family zinc finger 3)
- HSPA9 (heat shock protein family A (Hsp70) member 9)
- RAI14 (retinoic acid induced 14)
- CHD9 (chromodomain helicase DNA binding protein 9)
- TNFRSF10B (TNF receptor superfamily member 10b)
- PLOD2 (procollagen-lysine,2-oxoglutarate 5-dioxygenase 2)
- BRD2 (bromodomain containing 2)
- LGR5 (leucine rich repeat containing G protein-coupled receptor 5)
- GFPT1 (glutamine--fructose-6-phosphate transaminase 1)
- SMG1 (SMG1 nonsense mediated mRNA decay associated PI3K related kinase)
- CLIC4 (CLIC family member 4)
- INTS6 (integrator complex subunit 6)
- ACSL3 (acyl-CoA synthetase long chain family member 3)
- ZNF638 (zinc finger protein 638)
- HIVEP2 (HIVEP zinc finger 2)
- PCBP2 (poly(rC) binding protein 2)
- KAZN (kazrin, periplakin interacting protein)
- ERN1 (endoplasmic reticulum to nucleus signaling 1)
- TAF1D (TATA-box binding protein associated factor, RNA polymerase I subunit D)
- SLC7A2 (solute carrier family 7 member 2)
- HSP90AA1 (heat shock protein 90 alpha family class A member 1)
- PLIN2 (perilipin 2)
- RPL37 (ribosomal protein L37)
- PITPNC1 (phosphatidylinositol transfer protein cytoplasmic 1)
- PDLIM5 (PDZ and LIM domain 5)
- SYNE1 (spectrin repeat containing nuclear envelope protein 1)
- EIF5 (eukaryotic translation initiation factor 5)
- HNRNPA2B1 (heterogeneous nuclear ribonucleoprotein A2/B1)
- ATF4 (activating transcription factor 4)
- NFE2L1 (NFE2 like bZIP transcription factor 1)
- WWOX (WW domain containing oxidoreductase)
- RPS6KA2 (ribosomal protein S6 kinase A2)
- CANX (calnexin)
- NEB (nebulin)
- BNIP3L (BCL2 interacting protein 3 like)
- C6orf62 (chromosome 6 open reading frame 62)
- VTI1A (vesicle transport through interaction with t-SNAREs 1A)
- N4BP2L2 (NEDD4 binding protein 2 like 2)
- RNF213 (ring finger protein 213)
- FST (follistatin)
- ANKRD11 (ankyrin repeat domain 11)
- GAREM1 (GRB2 associated regulator of MAPK1 subtype 1)
- HERC4 (HECT and RLD domain containing E3 ubiquitin protein ligase 4)
- SFPQ (splicing factor proline and glutamine rich)
- HM13 (histocompatibility minor 13)
- ZSWIM6 (zinc finger SWIM-type containing 6)
- EIF4B (eukaryotic translation initiation factor 4B)
- BMERB1 (bMERB domain containing 1)
- USP34 (ubiquitin specific peptidase 34)
- IARS1 (isoleucyl-tRNA synthetase 1)
- PMEPA1 (prostate transmembrane protein, androgen induced 1)
- CDKAL1 (CDKAL1 threonylcarbamoyladenosine tRNA methylthiotransferase)
- LARGE1 (LARGE xylosyl- and glucuronyltransferase 1)
- ATF3 (activating transcription factor 3)
- ARIH1 (ariadne RBR E3 ubiquitin protein ligase 1)
- EIF4G2 (eukaryotic translation initiation factor 4 gamma 2)
- ADIPOR2 (adiponectin receptor 2)
- HSPA8 (heat shock protein family A (Hsp70) member 8)
- SREBF2 (sterol regulatory element binding transcription factor 2)
- GCLC (glutamate-cysteine ligase catalytic subunit)
- EPC2 (enhancer of polycomb 2)
- EEF1A1 (eukaryotic translation elongation factor 1 alpha 1)
- TIAM2 (TIAM Rac1 associated GEF 2)
- SPDYA (speedy/RINGO cell cycle regulator family member A)
- CSGALNACT2 (chondroitin sulfate N-acetylgalactosaminyltransferase 2)
- KLRD1 (killer cell lectin like receptor D1)
- MTHFD1L (methylenetetrahydrofolate dehydrogenase (NADP+ dependent) 1 like)
- RPS2 (ribosomal protein S2)
- FAM13A (family with sequence similarity 13 member A)
- CD55 (CD55 molecule (Cromer blood group))
- PIEZO2 (piezo type mechanosensitive ion channel component 2)
- BTG1 (BTG anti-proliferation factor 1)
- BIRC6 (baculoviral IAP repeat containing 6)
- RBCK1 (RANBP2-type and C3HC4-type zinc finger containing 1)
- BTBD9 (BTB domain containing 9)
- SEMA3G (semaphorin 3G)
- ACSL1 (acyl-CoA synthetase long chain family member 1)
- AKAP9 (A-kinase anchoring protein 9)
- SPIRE1 (spire type actin nucleation factor 1)
- TRIB3 (tribbles pseudokinase 3)
- BCAS3 (BCAS3 microtubule associated cell migration factor)
- OPTN (optineurin)
- XPOT (exportin for tRNA)
- CDK13 (cyclin dependent kinase 13)
- KAT6B (lysine acetyltransferase 6B)
- AGAP1 (ArfGAP with GTPase domain, ankyrin repeat and PH domain 1)
- DDX39B (DExD-box helicase 39B)
- CYP51A1 (cytochrome P450 family 51 subfamily A member 1)

Decreased expression (100):
- SERPINA1 (serpin family A member 1)
- APOB (apolipoprotein B)
- SERPINE1 (serpin family E member 1)
- FN1 (fibronectin 1)
- C3 (complement C3)
- ERRFI1 (ERBB receptor feedback inhibitor 1)
- MT2A (metallothionein 2A)
- SERPINA3 (serpin family A member 3)
- GPC6 (glypican 6)
- TIMP1 (TIMP metallopeptidase inhibitor 1)
- GPC3 (glypican 3)
- SLC38A2 (solute carrier family 38 member 2)
- EHBP1 (EH domain binding protein 1)
- A2M (alpha-2-macroglobulin)
- ELL2 (elongation factor for RNA polymerase II 2)
- LRMDA (leucine rich melanocyte differentiation associated)
- TRIM26 (tripartite motif containing 26)
- DLC1 (DLC1 Rho GTPase activating protein)
- TM4SF1 (transmembrane 4 L six family member 1)
- FBF1 (Fas binding factor 1)
- MAML2 (mastermind like transcriptional coactivator 2)
- ACSL4 (acyl-CoA synthetase long chain family member 4)
- NPAS2 (neuronal PAS domain protein 2)
- DSPP (dentin sialophosphoprotein)
- GPAM (glycerol-3-phosphate acyltransferase, mitochondrial)
- DOCK4 (dedicator of cytokinesis 4)
- SLC6A14 (solute carrier family 6 member 14)
- TMEM123 (transmembrane protein 123)
- ITPR2 (inositol 1,4,5-trisphosphate receptor type 2)
- NKD1 (NKD inhibitor of Wnt signaling pathway 1)
- DCBLD2 (discoidin, CUB and LCCL domain containing 2)
- FNDC3B (fibronectin type III domain containing 3B)
- ITGA2 (integrin subunit alpha 2)
- EML4 (EMAP like 4)
- SDC4 (syndecan 4)
- GAPDH (glyceraldehyde-3-phosphate dehydrogenase)
- VPS54 (VPS54 subunit of GARP complex)
- TPT1 (tumor protein, translationally-controlled 1)
- GMDS (GDP-mannose 4,6-dehydratase)
- MALT1 (MALT1 paracaspase)
- CFB (complement factor B)
- ZMYND8 (zinc finger MYND-type containing 8)
- APOA2 (apolipoprotein A2)
- VCL (vinculin)
- SNTB1 (syntrophin beta 1)
- CCL20 (C-C motif chemokine ligand 20)
- TNFSF14 (TNF superfamily member 14)
- BCL2L1 (BCL2 like 1)
- ABTB3 (ankyrin repeat and BTB domain containing 3)
- LRRTM4 (leucine rich repeat transmembrane neuronal 4)
- ANKRD1 (ankyrin repeat domain 1)
- ITIH2 (inter-alpha-trypsin inhibitor heavy chain 2)
- RRBP1 (ribosome binding protein 1)
- ARHGAP9 (Rho GTPase activating protein 9)
- SESTD1 (SEC14 and spectrin domain containing 1)
- MAGI2 (membrane associated guanylate kinase, WW and PDZ domain containing 2)
- ITGB1 (integrin subunit beta 1)
- SLC2A3 (solute carrier family 2 member 3)
- SPATS2L (spermatogenesis associated serine rich 2 like)
- EPAS1 (endothelial PAS domain protein 1)
- MBNL3 (muscleblind like splicing regulator 3)
- MAN1A1 (mannosidase alpha class 1A member 1)
- LMCD1 (LIM and cysteine rich domains 1)
- HIF1A (hypoxia inducible factor 1 subunit alpha)
- PEG10 (paternally expressed 10)
- FRMD5 (FERM domain containing 5)
- RPS24 (ribosomal protein S24)
- ACTN4 (actinin alpha 4)
- OSMR (oncostatin M receptor)
- ENO1 (enolase 1)
- RPL11 (ribosomal protein L11)
- SOX5 (SRY-box transcription factor 5)
- FARP1 (FERM, ARH/RhoGEF and pleckstrin domain protein 1)
- DENND4A (DENN domain containing 4A)
- UBE2D2 (ubiquitin conjugating enzyme E2 D2)
- ROCK2 (Rho associated coiled-coil containing protein kinase 2)
- LYZ (lysozyme)
- PTTG1IP (PTTG1 interacting protein)
- LOC112694756 (uncharaterized LOC112694756)
- SPTBN1 (spectrin beta, non-erythrocytic 1)
- PRAG1 (PEAK1 related, kinase-activating pseudokinase 1)
- MAP4K4 (mitogen-activated protein kinase kinase kinase kinase 4)
- RAPGEF5 (Rap guanine nucleotide exchange factor 5)
- ATP1A4 (ATPase Na+/K+ transporting subunit alpha 4)
- CPE (carboxypeptidase E)
- APOE (apolipoprotein E)
- NEDD4L (NEDD4 like E3 ubiquitin protein ligase)
- HS2ST1 (heparan sulfate 2-O-sulfotransferase 1)
- TM9SF3 (transmembrane 9 superfamily member 3)
- EGR1 (early growth response 1)
- FAM135A (family with sequence similarity 135 member A)
- DST (dystonin)
- PEG3 (paternally expressed 3)
- RPS19 (ribosomal protein S19)
- ADGRG6 (adhesion G protein-coupled receptor G6)
- PTPN12 (protein tyrosine phosphatase non-receptor type 12)
- FILIP1L (filamin A interacting protein 1 like)
- APOA1 (apolipoprotein A1)
- TFPI (tissue factor pathway inhibitor)
- ATP1B1 (ATPase Na+/K+ transporting subunit beta 1)
